Gene list: CRCGN014_HEPG2_3H:D07
Species: Homo sapiens
Database: Harmonizome dataset Carcinogenome Chemical Perturbation Carcinogenicity Signatures
Description: hexachlorocyclopentadiene 40.2 um perturbation at 3 h in HEPG2 (Carcinogenome)
Set type: small molecule perturbation
Association: gene-small molecule perturbation associations by differential expression of gene following small molecule perturbation
Measurement: gene expression by L1000 assay

Increased expression (1000):
UBE2L6, CIAO3, TERT, GHR, SLC27A3, NR1H2, EML3, PTGS2, CAPN1, MAMLD1, SHB, TRIM13, MSRA, CCNA1, TRAPPC6A, STIMATE, EDN1, IL1B, ARL4C, PTK2, CSNK1E, CEBPZ, CPSF4, CORO1A, IFNAR1,
NOTCH1, FUT1, ILK, MAP7, PRR15L, BZW2, PTK2B, P4HTM, PLP2, CHST4, STK10, PRKCQ, NFKBIE, CHAC1, IGFBP3, CBR1, PIK3CA, SNX7, PPP1R13B, KIF26B, ZNF589, CEBPD, TIMP2, FCHO1, DYRK3,
DGKA, MMP2, SCN8A, SSTR4, ETS1, PRDM12, UBQLN2, H2BC21, ARMCX4, PAX1, FOXH1, GP9, PTPRK, GRIN2A, ELMO3, ICAM5, GAS6, BPHL, PLCH2, CCL2, SYP, GPATCH2L, APOL5, CAMK1D, ST3GAL5,
ATP11B, SLC35A1, NXPH3, KCNJ5, TBXA2R, UNC13A, SAMD4B, SH3BP5, PTMS, SMIM40, MOCS1, TDRD12, SNPH, STX4, SIGLEC9, HEBP1, SLC2A11, RTN2, DAGLA, GPR176, SDK2, RPS6KA6, ARMCX5-GPRASP2, KIAA1614, PRKX,
PRDM14, BUB1B, MUC1, TRHDE, RGL4, LGI2, DCUN1D4, ADGRG1, BARX1, GHRH, TSC22D3, RAI14, GNAT2, PICK1, LDOC1, PLA2G4A, APOBR, ALAS1, PLG, VAV3, GIPR, PCDHGA11, IL36R, PIK3R5, CLDN14,
RTL10, SOCS2, EYA3, SOX2, TRAPPC14, RBPJL, ITFG1, DNAJB5, PTGIR, SPATA7, DFFA, TP53BP1, POLM, GNA15, FGF5, TEX13A, MAST2, STARD8, ADRA2B, ARHGAP8, INSRR, KCNK5, LCN2, TMEM259, GDAP2,
DNMT3A, THSD4, C5AR2, NCAPH2, CAB39L, LMX1B, FSCN2, SNX13, HOXB1, GBA3, GJA3, CACNA1C, MPPED1, GFOD1, RUSC2, REM1, GPR27, PAX8, CCDC71, GNAT1, FAIM, DNAJC17, ADM2, AIPL1, CYB561,
HYI, LOC107985101, GPC1, MOB3B, AQP7, PDE1B, RARG, ARHGAP22, TBC1D17, ITIH1, IKBKB, GNL1, NPDC1, LTB, HPSE, DNAH6, MAPK12, SUPV3L1, ANGPTL3, AJAP1, CCDC57, ADH1A, ONECUT1, HOXC5, IL25,
TMEM40, PCDHA9, POU5F1, BNC1, HROB, WNT6, GJA9, PRAMEF10, EMX1, RPUSD2, CAMTA2, P2RY4, RIPK4, KCNA10, KCNC4, VSX1, NR5A1, SLC9A3, KCNIP2, CPLX3, WNT7A, EPS8L1, GJB5, ZFR2, SLC22A2,
GHSR, LRRC49, EMC10, NEUROG3, KLHL1, PRSS16, CHRNG, SEPTIN5, GNB3, ZNF34, PACSIN1, CRX, E2F2, SLC17A4, VRTN, IKZF4, DOT1L, ECHDC3, SLC6A12, PCK1, MOK, FRMPD4, GALNT8, NENF, TOM1L2,
NGRN, ARSA, CALCRL, CLEC10A, TFAP2A, MAPK11, KIAA0319, IFT54, PLXNB1, AMELY, TREH, TENT4A, PLA2G2F, ZNF804A, FAABTP, SCN10A, RIPK1, RASA2, WASHC5, RAB40C, TAB1, PELI1, LINC02210-CRHR1, GJB4, EPHB1,
GPRIN1, NACAD, ZBTB3, ARHGEF9, HABP2, SPIN2A, PRRG3, WRNIP1, CDHR5, CASP10, ZNF74, AMN, KERA, HOXA3, SLC5A2, LRRK1, RHEX, PROP1, C2CD2L, RORC, LYN, CACNA1F, ZNF205, TRHR, TRABD,
SLC4A5, VAV2, SNCA, PPP6R2, TRMT2A, DNAI4, TBX6, PMCH, DLK2, AANAT, ZNF839, SSTR3, ARPIN-AP3S2, GLT8D2, ADIRF, PRMT8, PCDHGA9, E4F1, PTP4A3, CRYBB1, EXD3, HUNK, NEU2, CCDC9, GABRA4,
DGCR2, SPON1, EDN2, FEZF2, PCDHA6, HAO2, CASS4, IKBKE, KLK15, NOSIP, ARHGEF16, GBX2, EPN3, PTPN6, SAMD14, CRLF2, PRKCE, OR3A3, CCDC85B, GPR50, LUZP4, MASP1, INTS5, SLC19A3, SSTR2,
TNFAIP8L2-SCNM1, FSD1, ROM1, TRIM2, FGFR2, OPRD1, TESK1, KCND1, TP73, CDX4, CRIP2, OPN1MW3, NR5A2, RRS1, DOC2A, SARM1, MAPK8IP2, FBXL12, NT5E, GRIK4, RXFP3, ZNF235, ROBO3, TAS2R3, ADCYAP1R1,
PRKAG2, ATOH1, HSF4, PNMA3, PLXNB2, TGFB3, CDK3, TES, NEUROG1, PCDHGA10, IMPG2, PLEKHG5, GJD3, RAPGEF1, MOGAT3, CTSD, TBX5, HTR1E, ZNF250, PTPRN, EFCAB14, FAAP20, NOL3, ADGRB2, BAMBI,
VWA7, NVL, CUBN, PTPN7, DPH2, ZSCAN9, AP3B2, CCL7, IRF6, CA7, CDK10, ZSCAN26, LOC122526780, BRSK2, CRYGA, CAMSAP2, CDKL1, TMEM212, FGF23, IFT27, TEDC2, FAM246A, RFX3, G6PC2, ADCYAP1,
SYNPO2, FGF18, CAMKV, HAO1, NMBR, PDCD1, GPR132, NECAB2, HTRA1, MYOF, NIT1, RFX1, TMEM35A, DUSP11, MYBPH, RASAL1, NCR2, ACVRL1, GPR173, CRB1, SYT13, KCNA1, UTF1, RAPGEF3, CACNG3,
TPSD1, PDE12, TEF, NPFFR1, DRP2, POU6F2, STYK1, AIFM2, EFR3B, LOC102725023, HCN4, ACTL8, VENTX, IFNW1, CDH22, TNNT1, HMX1, DDO, TNFRSF11B, ZIC3, C8G, MED9, SIGLEC6, S1PR2, KRTAP2-3,
MEF2C, RAB21, ZNF35, PRH1-TAS2R14, LMAN1L, GRPR, GPR45, CRYBA4, BTK, CACNB3, RBM41, U2AF2, SCRN3, PMM2, IL10RA, GREM1, LOXL1, PARD6A, SEMA7A, TAS2R4, NPHS1, NEU3, TCEA2, MYBL1, SLC34A1,
CDC42EP3, AP4E1, ZIM2, COLEC10, RGCC, ARHGEF15, EVX1, PRKG1, CABP2, JADE2, ST8SIA3, CETN1, DRC11, SLC27A6, ZNF362, CHRNB4, OR2C1, ZBTB7C, BRS3, EPHA3, PCDHGA1, MORN1, HTR3B, PTPN1, CEACAM4,
CTBP2, SLC16A8, NHLH1, PPP5C, NCS1, LOC107987479, CD9, CLIC5, ACVR2A, SEMA3D, GRM4, OR5I1, DNAH2, TAF6L, SPTBN5, DMTF1, HSF1, ZNF154, CCRL2, SGSM3, TAF1C, IPO13, FETUB, HPCA, GRB7,
TICAM1, GPR63, SLC6A9, FRMPD1, EPN2, BRME1, PEX11A, CLBA1, ESM1, MYCT1, CEP70, PRSS22, DNM1, NKAIN1, PRTN3, FSHR, PTPRF, WNT11, TREX2, GCGR, GPLD1, RAB36, ARR3, KIF24, NFATC4,
MPC2, PODNL1, NR1I3, RGPD1, ZFTRAF1, ATP2A3, ISYNA1, CYP17A1, TOP3B, ADCY9, THRB, SLCO3A1, CPLANE2, TAGLN3, GUCY2D, NTRK1, KIR3DL1, ZBTB48, USP29, TMPRSS6, NOVA2, NHERF4, IFT22, NNAT, SCN4A,
PRAMEF12, PID1, KLF8, GUCY2F, PCLO, EFNB3, JAG2, IGFBP5, MYO16, DIPK2B, ADAMTS12, CCNK, SLC16A2, AKAP5, CHRM2, NPR1, RBP3, FBXW10B, OR10J1, HECW1, CNTFR, TMEM158, PHF13, MYBPC3, SLC1A7,
TREML2, UGT1A8, ELL, NCAPD2, GPR21, GALR2, ZKSCAN3, GCNT4, ADRA1B, SEMA3F, SCNN1D, RASA3, HS6ST1, NIPAL2, HTR1A, ABCC8, GPR85, PRKCG, SIRPA, ADAM11, PTGER1, WDR62, TTC23, H1-5, NGB,
PLEKHH3, DOC2B, PRDM9, SMPD3, XDH, ZNF132, TEX11, FST, MID2, PHC1, INPP4B, ARHGAP25, ARHGAP4, SLC17A5, GPR162, ACTL6B, CEMP1, ANO2, OVOL3, ESS2, TRIM3, PPM1E, DGKB, UPB1, MC5R,
WIZ, CD200R1, DRD2, FRS3, GFOD2, SORCS3, CLDN17, ALX3, RIN1, LINC02854, OMP, ADCY2, MSTN, PLD2, PRDM11, EXPH5, FBXL7, EPB41L4A, KIF5A, NR2E3, LRTM1, HOXB2, SHOX, KMT2D, SALL2,
PRDM5, SLC10A1, ADAMTS20, NAB2, ZNG1A, TNFSF8, SLC22A14, KCNB1, SLC2A4, PRDM8, HR, AMT, ZNF623, LRRC3, CNTN2, AMH, ARHGEF4, AURKB, CTIF, LOXL2, PGLYRP4, ZSCAN2, ABCG4, PRELP, HHLA1,
E2F4, KCNAB3, HDAC9, WDR25, DLX4, PTGER2, HAAO, PMAIP1, PARP8, FGF16, OR10H3, JPH3, GTPBP2, HNF4G, STXBP5L, PKD1, THPO, LOC124900193, RDH5, CD2BP2, TMEM223, AMOTL2, ATP6V1C1, TULP1, SLC25A28,
MYOZ3, CYP2A6, INA, MTMR3, ZNF221, SIRT6, FILIP1L, RGS19, ACSM2A, RCVRN, TACR2, CCKAR, KCNH6, GUCY1A2, VGLL1, GRAPL, SIPA1L3, CELF3, LHX3, PKD2L2, MTNR1A, C2CD2, SPATA6L, PAPSS2, MED20,
TSHZ2, ALDOB, SUSD4, ARHGAP35, DSE, NPY4R2, SEMA6D, RNLS, ASCL3, ZBTB7B, ATP6V1B1, P2RX6, GRIN2B, KDM8, PRKCI, MUC16, RNF186, ZNF322, POU4F3, ESR1, TNFSF18, ZNF155, OR3A1, PTPRU, RBFOX2,
PITX3, FTCD, REC8, TRANK1, PLA2G2E, NEURL1, WDR55, ANKRD37, KRT32, PTPN14, PSME3IP1, DYNC2H1, BCL2L10, DCAF4, MRAS, A4GALT, B3GALT5, TBC1D30, BICRA, ANXA1, SLC6A3, TCP11, RASL11B, LUC7L, ADORA2A,
PGAP4, SEMA6B, JCAD, MIMS2, DTX2, PDE7B, PLEKHA2, NANOG, NECTIN1, GJA8, CUL9, EHD2, EDC3, SPATA17, LCN1, ZNF696, FFAR3, TAAR5, TRIM46, SORBS3, RNF122, ZNF248, MTNAP1, KCTD17, SNAPC4,
C3AR1, MAPK4, XRCC3, PLA2G4B, KIFBP, HSD17B1, BCO1, TMEM143, S100G, SCRT1, LGALS13, SLC12A4, IQSEC2, KCNAB1, MAU2, SLFN12, INHBC, SPAG8, ZBTB22, SLC6A13, DTX3, SIGLEC8, PCDHA10, PWP2, OTUB2,
LZTR1, ZIC4, DBF4B, OPRL1, TRMT61A, GPR37L1, EXO5, TBX1, SLC15A3, FOXL1, PAFAH1B2, KIRREL1, ZNF225, EVC, MYCL, VPS16, PLEKHG3, ZNF33B, LPAR3, NPHP1, CAPN11, NCR1, MARK2, RFTN1, POLH,
MAP4K2, NTN3, ABCB11, TAS2R10, GABRG3, PACC1, UCP1, ZNF175, CDIP1, OR2H1, DPF1, RAI2, LOC102724560, GPR68, BMP10, CNOT3, CRYBA2, GDF3, CDC45, RNF25, CRMP1, CCDC87, CRIPTO3, CRHR2, FCRLB,
EXT1, INHBA, AVPR2, SLC7A4, EXTL3, FGD1, ADAMTS6, CCDC40, VTCN1, CNTN5, TIMM50, LTC4S, SYNDIG1, CXCR4, HLX, GSDMB, SCGN, NCR3, SPTLC2, TLX2, B3GALT1, MCHR1, WDR4, SYNJ2BP, BCAT2,
NSD1, GPALPP1, KANSL1L, FABP3, NMUR1, INO80B, P2RX3, SLC6A7, PPIL6, TRIM10, BHMT, ZNF629, SOX21, MAP3K7, ZBTB5, GSC2, HSPB3, CPLANE1, GPR12, PRAMEF13, ZBTB17, MKRN3, KIF22, MED25, ST8SIA2,
RIC3, LMTK2, CEP72, KRT83, SWAP70, PROZ, GRID2, GPRC5D, RUNDC3A, ST6GALNAC5, PPARD, EPX, PSORS1C1, FGF21, APBA1, RASL10A, PCDHB1, TAS2R13, PKD2L1, EFNA2, OR12D3, DRD5, SULF1, PPIL2, GPR32

Decreased expression (632):
IARS2 CNDP2 ENOPH1 LBR UGDH ETFB TSEN2 SNX6 TIMM9 TXNRD1 NT5DC2 IDH1 DSG2 SPAG4 TCFL5 CDC25B PPP2R3C CASC3 SLC7A5 CD58 PROS1 GLOD4 BCL7B SLC35B1 TARBP1
UBE3C LYPLA1 ATP1B1 FASTKD5 GNAS C2CD5 ASCC3 CASP7 SLC25A13 CD320 TRAPPC3 MLEC YTHDF1 ARFIP2 HSD17B11 ANKRD10 HMGA2 TLCD3A B4GAT1 KLHL21 ADO RFC2 LPGAT1 GET1 ADI1
SUV39H1 STAMBP NFKBIA TSKU COCH KDM3A TMEM50A SLC35F2 ANXA7 COG7 CRYZ IQGAP2 RPIA MYC TXLNA CHPT1 CDK6 CMC2 TCERG1 EAPP VAT1 PCCB STK25 LDHD MRPS2
ADAM10 KDELR2 ACAA1 ZBTB35 NNT ODAM PEBP1 BDH1 STMN1 PTER CASK CLTC G3BP1 CHSY1 SEC23A MAGED1 PKIG UFM1 GALE GALNT1 CEBPA CCNA2 PSMD10 TMEM135 SLC19A2
NLRP2B DARS1 JPT1 RPS4Y1 ACOT9 IER3 STUB1 MARCKSL1 ASAH1 TSNAX DHRS7 AFG3L2 PIK3R4 RBBP4 SELENOF YTHDF2 KANSL1 TXNDC9 SDHB BUD23 CASP3 BNIP3 ZDHHC6 KIF14 YTHDF3
LSM6 TSPAN3 PGAM4 CH25H MEAF6 PMF1-BGLAP COPB1 HMOX1 BLCAP FAM50A CDC20 ARL6IP1 PRDX1 PLIN3 ID2 HNRNPH2 FKBP3 S100PBP KRT10 GNPDA1 ATP1A4 TSPAN6 MEMO1 MSMO1 PCBD1
IBTK UAP1 UBP1 HDAC1 ELAVL1 LRPAP1 PRPF39 HACD3 UBE2E1 USP1 RNASE7 SLC25A46 MBNL3 UQCR10 DHRS11 NCOA6 PSMG1 RHOT1 CCT3 MICU2 TRPC4AP RALB CARMIL1 MAPK6 GTPBP8
CHST11 FOS PLOD1 BAZ1A ALDH18A1 CYP24A1 ARCN1 FAM216A LAMP2 RPLP0 ANO10 SLC6A14 YME1L1 IDE RPN2 AAR2 HAT1 COMMD3-BMI1 AGTPBP1 MALT1 RPS26 BST2 NDUFA1 CCNB2 PTPN12
EMID1 PPM1H GNAI2 COMMD1 DENR COQ2 GAA PRKCZ TMEM147 TMED3 GTF2A2 GOLPH3 DAZAP1 ARL6IP5 XPO1 ANAPC5 TOP2A ARID4B CDK4 SNX17 BECN1 BLMH ALG6 FOSL1 CMPK1
RPP38 MRPS7 CNIH1 SRP54 OXSM ALG9 RPS29 MAPK1IP1L HACD1 RTRAF GYS1 RPL39 TRAPPC12 PTP4A2 SACS RPS23 RNMT RFK IFT52 CAPN7 MSX1 BCAS3 DYNLRB1 CHI3L2 RETSAT
DAG1 NUP62 ACTMAP RAB22A EIF4H DNM1L SPOP ESF1 ATG9A GCSH SEH1L SRMS CRYL1 RAB7A CTSH MRPS16 ALDH9A1 MRPL23 ANKRD17 TMX1 TMCO1 GMPPA TBX2 TRIB1 SLC30A9
ANXA5 NDUFC1 ATRAID PGM1 TMEM38B HOMER1 OLA1 PIP5K1B CST3 NANS ENTPD6 CCT7 RPL41 MID1IP1 ABCE1 PTS CAPZA1 IGFBP1 ATP5F1A ZNF593 CHEK1 YRDC PYCR1 NUP43 RNF4
ATP6V0E2 RPL23A MAP3K4 RPS6KC1 VPS26A RSRC1 RAB4A PRMT3 GNG5 UROS SRPRB RPS19 E2F6 CDKN3 RPS18 PLOD3 WDR82 PGRMC1 PXMP2 SUZ12 SOAT1 RPLP1 SLC25A36 PUM2 POMP
SERPINA3 TBC1D3G CDKN1B RPS4X EIF4EBP1 ATMIN COPZ1 CCT4 IGF2BP2 ZBTB11 SELE ABCB6 FZD7 AGA NFS1 MORF4L2 PYGL UTP20 MRGBP GCFC2 RPS3A MMP24-AS1-EDEM2 VAPA MRPS35 PRPS2
AGMAT USP22 OTUD3 RRAGA ANAPC1 LYRM1 MGST2 TDG RAB5IF SEC31A RPL9 EPB41L2 UBE2E3 CENPN ZZZ3 CHKA PCDH9 WSB2 RPS27 IFT25 TOMM34 GRSF1 GOLGA7 PRDX4 PSMG2
GLT8D1 UBE4A ZCCHC24 TIMM13 ASPSCR1 CCL18 SLIRP PMPCA DDB2 RPS10 CRISPLD2 RNPS1 ZW10 LOC112694756 SBNO1 KDSR PSMA3 NRIP1 USP33 REEP5 PLEKHJ1 TUFM TESC YWHAB S100B
EDF1 TPX2 MYDGF COPG1 EXTL2 RBM15 ZMPSTE24 DYNLT3 UQCRQ ERH BTN3A2 LAMTOR3 SLC5A6 TM9SF2 SLC39A6 ARL6IP4 HADHB EIF3B COX17 CSE1L EI24 NPC2 MARCHF7 MFSD1 PRNP
RPS15A ABL1 DLGAP3 HDAC2 PSMB3 MRPL12 RPH3A RPS12 C1S STAU1 RPL34 HMGCS1 ATP5PD CCDC59 POP5 TBC1D31 LRRC20 CARM1 PHYH MAD2L1 IST1 RPL27 DDX10 MSL1 SRSF3
ABHD3 SLC2A8 PCNA DHRS2 AKIRIN1 MPZL1 ATP6V1G1 RPS17 RPL32 GOLGA3 PPIA EIF4EBP3 ATP5IF1 ATP6V0C FBXL4 GCNT3 COX6B1 SEPTIN8 DCK RPL7A SYPL1 GCH1 NDUFS5 FUCA1 ANXA3
LAMTOR2 ACSF2 ATP6AP1 FTL EIPR1 TMEM33 PPA2 EEF1A1 SSR1 P4HB SKIC8 RPS11 NEDD8 UBL3 ORMDL2 PIP4K2A SF1 PABPC1 DKK1 INTS13 COLGALT2 SNX24 SRP72 TACC3 RAN
CNPY2 EMC8 RNF220 COMMD8 STT3A SYNGR3 LACTB2 COLGALT1 NEK4 EED HPRT1 SYNGR2 ICAM3 JMJD6 RPS24 KIF2C RETREG3 TCIM CDK7 GABPB1 LTF NAP1L4 KRT7 TENT5A PLAGL2
MPHOSPH9 TBC1D4 GPX2 UBB CRY1 DENND10 MACF1 COASY RPL19 TFDP1 TERF2IP POLDIP2 ATP1B3 NME4 ABCC2 UGT2B28 ANP32E DENND5A RPL13A CHCHD3 AZIN2 GLB1 CALU RNFT2 PUF60
RELB EIF4E NACC2 SMC5 NDUFA3 PPP1CA LAMC1 PSMB4 SREK1 MRFAP1L1 ALG8 DLAT WDR12 DHX29 SRP9 MRPL19 PSMA4 DBF4 ATP5F1E AHCYL1 CTR9 SEC61A1 SLC39A4 COQ10B CBX3
PA2G4 RFX7 ZNF443 GALNT2 SNX5 MTHFD2 NCOA4 SEPTIN9 ARMCX6 PDCD5 CHMP6 RPS13 MIS12 CD151 PTPRM FPGS IRAK1 TPT1 ASF1B TOR1AIP2 SRSF9 LAGE3 SRRM1 NPY SNRPG
WDR1 MAP3K1 ZNHIT3 ENDOG SUCO PIK3R1 RPL7 SCGB1D1 SPTLC1 TUBA1B HEXB RALY CXCL8 JADE1 RPL30 PSMD7 APOA1 RPS2 SMIM10L1 DCTD SEC13 CPVL TAGLN ASDURF SEPTIN6
VPS4A MLANA BABAM2 PLAC8 RSAD1 TMEM185B RDH11
